Organism: Homo sapiens
Source: Harmonizome dataset Tahoe Therapeutics Tahoe 100M Perturbation Atlas
Set type: drug perturbation
Association: gene-drug perturbation associations by differential expression of gene following drug perturbation
Measurement: gene expression by RNA-seq

Increased expression (100):
- NLGN1 (neuroligin 1)
- SEMA3A (semaphorin 3A)
- ZSWIM6 (zinc finger SWIM-type containing 6)
- HMGA2 (high mobility group AT-hook 2)
- SEMA3C (semaphorin 3C)
- CELF2 (CUGBP Elav-like family member 2)
- DST (dystonin)
- HSP90AA1 (heat shock protein 90 alpha family class A member 1)
- PPP6R3 (protein phosphatase 6 regulatory subunit 3)
- PDE4D (phosphodiesterase 4D)
- PCDH7 (protocadherin 7)
- CMIP (c-Maf inducing protein)
- INTS6 (integrator complex subunit 6)
- HERC4 (HECT and RLD domain containing E3 ubiquitin protein ligase 4)
- HIVEP2 (HIVEP zinc finger 2)
- SLC7A11 (solute carrier family 7 member 11)
- RAB7A (RAB7A, member RAS oncogene family)
- SERPINB2 (serpin family B member 2)
- TBL1XR1 (TBL1X/Y related 1)
- NFAT5 (nuclear factor of activated T cells 5)
- ACTG1 (actin gamma 1)
- ADIPOR2 (adiponectin receptor 2)
- YAP1 (Yes1 associated transcriptional regulator)
- GAPDH (glyceraldehyde-3-phosphate dehydrogenase)
- DPYD (dihydropyrimidine dehydrogenase)
- ALDH1A1 (aldehyde dehydrogenase 1 family member A1)
- ERBIN (erbb2 interacting protein)
- TEAD1 (TEA domain transcription factor 1)
- ZFAND3 (zinc finger AN1-type containing 3)
- GSK3B (glycogen synthase kinase 3 beta)
- TMSB10 (thymosin beta 10)
- ERC1 (ELKS/RAB6-interacting/CAST family member 1)
- LPP (LIM domain containing preferred translocation partner in lipoma)
- PDGFC (platelet derived growth factor C)
- MSRB3 (methionine sulfoxide reductase B3)
- DLC1 (DLC1 Rho GTPase activating protein)
- SMURF2 (SMAD specific E3 ubiquitin protein ligase 2)
- ANKRD17 (ankyrin repeat domain 17)
- IGF2BP3 (insulin like growth factor 2 mRNA binding protein 3)
- RASAL2 (RAS protein activator like 2)
- GNB1 (G protein subunit beta 1)
- DENND5A (DENN domain containing 5A)
- HDAC9 (histone deacetylase 9)
- HSP90AB1 (heat shock protein 90 alpha family class B member 1)
- NIPBL (NIPBL cohesin loading factor)
- ERBB4 (erb-b2 receptor tyrosine kinase 4)
- ASXL1 (ASXL transcriptional regulator 1)
- SIPA1L1 (signal induced proliferation associated 1 like 1)
- CDK6 (cyclin dependent kinase 6)
- CCN2 (cellular communication network factor 2)
- MARCHF4 (membrane associated ring-CH-type finger 4)
- USP9X (ubiquitin specific peptidase 9 X-linked)
- PHACTR4 (phosphatase and actin regulator 4)
- SNCA (synuclein alpha)
- ZNF804A (zinc finger protein 804A)
- SPTBN1 (spectrin beta, non-erythrocytic 1)
- RIMS2 (regulating synaptic membrane exocytosis 2)
- EIF4G1 (eukaryotic translation initiation factor 4 gamma 1)
- MYPN (myopalladin)
- MED13L (mediator complex subunit 13L)
- TSC22D2 (TSC22 domain family member 2)
- ASXL2 (ASXL transcriptional regulator 2)
- HNRNPA2B1 (heterogeneous nuclear ribonucleoprotein A2/B1)
- NRXN3 (neurexin 3)
- RCOR1 (REST corepressor 1)
- EXOC6B (exocyst complex component 6B)
- LMO7 (LIM domain 7)
- ZEB1 (zinc finger E-box binding homeobox 1)
- EZR (ezrin)
- ZNF638 (zinc finger protein 638)
- RBMS3 (RNA binding motif single stranded interacting protein 3)
- PRIM2 (DNA primase subunit 2)
- EIF4G3 (eukaryotic translation initiation factor 4 gamma 3)
- DDX5 (DEAD-box helicase 5)
- RAB10 (RAB10, member RAS oncogene family)
- ROCK2 (Rho associated coiled-coil containing protein kinase 2)
- EIF4A2 (eukaryotic translation initiation factor 4A2)
- DTNA (dystrobrevin alpha)
- SLC38A2 (solute carrier family 38 member 2)
- DCBLD2 (discoidin, CUB and LCCL domain containing 2)
- LRPPRC (leucine rich pentatricopeptide repeat containing)
- PCF11 (PCF11 cleavage and polyadenylation factor subunit)
- OSBPL8 (oxysterol binding protein like 8)
- TMEM181 (transmembrane protein 181)
- BIRC3 (baculoviral IAP repeat containing 3)
- CCND1 (cyclin D1)
- TGM2 (transglutaminase 2)
- DUSP16 (dual specificity phosphatase 16)
- AKT3 (AKT serine/threonine kinase 3)
- FXR1 (FMR1 autosomal homolog 1)
- CTNNA1 (catenin alpha 1)
- CCSER1 (coiled-coil serine rich protein 1)
- RPTOR (regulatory associated protein of MTOR complex 1)
- HUWE1 (HECT, UBA and WWE domain containing E3 ubiquitin protein ligase 1)
- NFIB (nuclear factor I B)
- AXIN2 (axin 2)
- FNDC3B (fibronectin type III domain containing 3B)
- HNRNPC (heterogeneous nuclear ribonucleoprotein C)
- PUM1 (pumilio RNA binding family member 1)
- JMJD1C (jumonji domain containing 1C)

Decreased expression (100):
- AREG (amphiregulin)
- HSP90B1 (heat shock protein 90 beta family member 1)
- TMEM41B (transmembrane protein 41B)
- VIM (vimentin)
- PDIA6 (protein disulfide isomerase family A member 6)
- RPS6 (ribosomal protein S6)
- NR5A2 (nuclear receptor subfamily 5 group A member 2)
- IFIH1 (interferon induced with helicase C domain 1)
- KLHL24 (kelch like family member 24)
- P4HA1 (prolyl 4-hydroxylase subunit alpha 1)
- EHBP1 (EH domain binding protein 1)
- EEF2 (eukaryotic translation elongation factor 2)
- ZNF292 (zinc finger protein 292)
- SESN2 (sestrin 2)
- TNPO1 (transportin 1)
- BCHE (butyrylcholinesterase)
- PDIA3 (protein disulfide isomerase family A member 3)
- KDM3A (lysine demethylase 3A)
- YEATS2 (YEATS domain containing 2)
- NUP58 (nucleoporin 58)
- HSPA5 (heat shock protein family A (Hsp70) member 5)
- ADAM9 (ADAM metallopeptidase domain 9)
- RAB1A (RAB1A, member RAS oncogene family)
- PTMA (prothymosin alpha)
- PABPC1 (poly(A) binding protein cytoplasmic 1)
- H1-0 (H1.0 linker histone)
- IMMT (inner membrane mitochondrial protein)
- RPS27A (ribosomal protein S27a)
- PIK3CA (phosphatidylinositol-4,5-bisphosphate 3-kinase catalytic subunit alpha)
- ROBO2 (roundabout guidance receptor 2)
- MYL12A (myosin light chain 12A)
- S100A6 (S100 calcium binding protein A6)
- PREPL (prolyl endopeptidase like)
- IPO11 (importin 11)
- SFXN1 (sideroflexin 1)
- BRWD3 (bromodomain and WD repeat domain containing 3)
- POLR2A (RNA polymerase II subunit A)
- ZFP64 (ZFP64 zinc finger protein)
- CDK19 (cyclin dependent kinase 19)
- RPLP1 (ribosomal protein lateral stalk subunit P1)
- XPO1 (exportin 1)
- PNN (pinin, desmosome associated protein)
- TPM3 (tropomyosin 3)
- NR2F1 (nuclear receptor subfamily 2 group F member 1)
- NIPSNAP2 (nipsnap homolog 2)
- RPL13A (ribosomal protein L13a)
- NUCKS1 (nuclear casein kinase and cyclin dependent kinase substrate 1)
- GARS1 (glycyl-tRNA synthetase 1)
- CENPF (centromere protein F)
- BIRC2 (baculoviral IAP repeat containing 2)
- MXI1 (MAX interactor 1, dimerization protein)
- VPS54 (VPS54 subunit of GARP complex)
- KIF18B (kinesin family member 18B)
- EIF4B (eukaryotic translation initiation factor 4B)
- KIF5B (kinesin family member 5B)
- SINHCAF (SIN3-HDAC complex associated factor)
- RBPJ (recombination signal binding protein for immunoglobulin kappa J region)
- AFG3L2 (AFG3 like matrix AAA peptidase subunit 2)
- IFNAR2 (interferon alpha and beta receptor subunit 2)
- TPT1 (tumor protein, translationally-controlled 1)
- PTPRZ1 (protein tyrosine phosphatase receptor type Z1)
- RPL26 (ribosomal protein L26)
- BLZF1 (basic leucine zipper nuclear factor 1)
- RPL35A (ribosomal protein L35a)
- HLTF (helicase like transcription factor)
- PSIP1 (PC4 and SRSF1 interacting protein 1)
- CEP95 (centrosomal protein 95)
- WDPCP (WD repeat containing planar cell polarity effector)
- CANX (calnexin)
- ZNF652 (zinc finger protein 652)
- SREK1 (splicing regulatory glutamic acid and lysine rich protein 1)
- NOP58 (NOP58 ribonucleoprotein)
- MKI67 (marker of proliferation Ki-67)
- ELF2 (E74 like ETS transcription factor 2)
- NKTR (natural killer cell triggering receptor)
- MYL6 (myosin light chain 6)
- HMGA1 (high mobility group AT-hook 1)
- RPLP0 (ribosomal protein lateral stalk subunit P0)
- MIS18BP1 (MIS18 binding protein 1)
- NAMPT (nicotinamide phosphoribosyltransferase)
- DEK (DEK proto-oncogene)
- GOLT1A (golgi transport 1A)
- ETV5 (ETS variant transcription factor 5)
- CCNL1 (cyclin L1)
- ARRDC3 (arrestin domain containing 3)
- ZNRF2 (zinc and ring finger 2)
- HACD3 (3-hydroxyacyl-CoA dehydratase 3)
- BARD1 (BRCA1 associated RING domain 1)
- NAV3 (neuron navigator 3)
- EIF3A (eukaryotic translation initiation factor 3 subunit A)
- RBM25 (RNA binding motif protein 25)
- ITGBL1 (integrin subunit beta like 1)
- PPP4R3B (protein phosphatase 4 regulatory subunit 3B)
- ZFR (zinc finger RNA binding protein)
- SPATS2 (spermatogenesis associated serine rich 2)
- ATXN3 (ataxin 3)
- CPOX (coproporphyrinogen oxidase)
- R3HDM1 (R3H domain containing 1)
- PCM1 (pericentriolar material 1)
- SMARCC2 (SWI/SNF related BAF chromatin remodeling complex subunit C2)

Gene list: Baicalin_A-427
Baicalin perturbation in A-427 cell line (Tahoe Therapeutics)
